Set: CPC014 NPC 24H-s1172-10.0
Species: Homo sapiens
Database: Enrichr library LINCS L1000 Chem Pert
Set type: genes differentially expressed after treatment with a drug or compound
Resource: https://clue.io/

Up-regulated or higher (31):
MAGI1, ANGPT2, RACK1, AKAP13, ADAMTS8, IARS2, CNDP2, TRAK2, LIG3, UBR7, ZNF10, ADAMTS2, BET1, DHRS7, PPP2R5A, TMEM267, DNAJB2, NPHP4, DLG5, MLEC, KLHL27, FAM120A, GYS1, IL6ST, ADH5,
CENPN, KCNJ12, EEF1D, LHCGR, NFIB, ATXN7L1

Down-regulated or lower (57):
PMP22, BAD, DRAM1, AFF1, PNLIPRP2, ITGA8, BTN3A1, ALDH9A1, ZNF148, PMPCA, RARB, C6orf62, ARID4B, CASP2, ATP2B1, NR2F6, CUL9, ALOX5AP, KCNQ1, KAT8, HSPA13, AVEN, VAMP1, ITPK1, CCDC40,
CSTF1, ALDOA, APOBEC3G, DCAF6, ALMS1, ST3GAL6, FKBP1A, CCDC33, ELK4, DDX28, TMEM8B, KCNK5, ARHGAP28, CAPN10, IL17RC, FGA, NTRK2, FAM149B1, EPS8, NPBWR2, ATP5MJ, ITGB3, COLGALT2, GABRR2, MAP1LC3B,
NPR2, KCNK7, TADA3, ATP5F1D, CHEK1, RUVBL1, H2AC11
